Organism: Rattus norvegicus
Source: Enrichr library DrugMatrix
Set type: genes differentially expressed in rat or human cells and tissues after a compound
Resource: https://ntp.niehs.nih.gov/drugmatrix/

Up-regulated or higher (272):
Pyroxd2, Arl8b, Napa, Scp2, Acad8, Serpina10, Ugdh, Adhfe1, Ccl6, HIAT1, Gadd45a, CES5, LOC679725, Gnb1, Gpm6a, Mvk, Acadm, Apoa5, Mrfap1, Park7, Uhrf2, Plbd1, Cacnb1, Atp6ap2, Il6st,
Fmo1, Plpp3, Itih3, Ndufa3, Clpx, Cdc50a, Ptprj, Cpt1a, Hnrnpk, Son, Cyp51, Mvd, Slc40a1, Gbe1, Cyp3a9, Cnppd1, S100a9, Avpr1a, Net1, Trap1, Mtpn, Fmo5, Ece1, Pmpca, Selenop,
Egfr, Ehhadh, Tcp1, Helz2, Cdc5l, Psmd4, Il6r, Tollip, As3mt, Cyb5a, Msmo1, Atp1b1, Cyp7a1, Ces1c, Itih4, Rnf130, Cxcl12, Hnrnpm, Adh1c, C17h6orf62-ps1, Myo1b, Klf6, Slc6a13, Btg2, LOC120101643,
Fh, Gstt3, Cdv3l1, Cyp1a2, Dlc1, Retsat, Proc, Sft2d2, Mgst1, Alcam, Aadat, Popdc2, Enpp3, Xylb, Aifm1, Acly, Rbm8a, Clic2, Aldh3a2, Txnip, Slc22a18, Secisbp2l, Vegfa, Abhd17c, Alb,
Abcc6, Hspa5, Cp, Slc38a4, Acss2, Glyatl2, Cxcl1, Atp5f1a, Isca2, Ctss, C13h1orf115, LOC120102456, Hmgcr, Cyp2c6, Nlrp6, Ppp4r3a, Cth, C2, Csad, Prkar2a, Agxt2, Idi1, Fdft1, Cxcl9, Tmem134,
Cpne3, Fetub, Rdh11, Acsl3, Slco2b1, Pgam1, H1f0, Clk4, HSD3B, Tnfsf12, Rabep1, Gstm1, Gsta3, Serpina3c, Spp2, Ctsl, Ccnl1, C9, Dst, Psmd2, C1qbp, Cr1l, Wbp2, Cdh17, Nrbp2, Ppp1r3c,
Lss, Pah, Fads1, Hadh, Akr1c14, Hmgn1, Ufsp2, Csde1, Tmem254, RT1-Da, Syvn1, Pbld1, Ca3, Cdc42, Otc, Abcb11, Gna15, Rnase4, Cd302, Nsdhl, Lhpp, Pck1, Fam120a, Cdo1, Glul,
Apcs, Nfib, Cyp2c11, Pccb, Pigr, C3, Dhrs1, Aif1, Emc3, Rfc1, Fmo3, Stat3, Eif5, Cd14, Cyp2e1, F10, Acaa2, Lypla2, Rbbp7, Sf3b2, Lamp1, Fcf1, Pts, Stard7, Azgp1,
Gc, Mat1a, Cbs, Ip6k1, Apoc1, Rraga, Serpina3m, Srd5a1, Sec11a, Nol3, Dpp4, Lman1, Serpind1, Tmt1a, Hsd17b6, Fabp7, Apoe, Otud4, Cyp2c22, Rps8, Srsf5, Hmgcs1, Uox, Echs1, Phb2,
Smpd1, Upb1, Rapgef4, Tacr1, Adss2, Pon1, Pecr, Ebp, RGD1565157, Zfand6, Coa5, Cideb, Atp5f1c, Serpina3n, Sult1e1, Pfkfb1, Map2k5, Hacl1, Ccdc47, Cyp3a23-3a1, Ddc, Usp18, Rab29, Pmvk, St3gal6,
Echdc1, Txn1, Acsl4, Mtmr4, Bckdhb, Sc5d, Zfp36l1, Mif, Ddx6, Pnp, Fasn, C5l1, Klf9, Pgrmc1, Sult1a1, Pxmp2, Os9, Tmed7, Papss2, Cpb2, Wdr83os

Down-regulated or lower (328):
Cox5a, Faap24, Rpl10a, Mrpl17, Vps29, Psme1, Nudt7, Tubb4b, Pdia5, Ppa1, Sephs2, Selenow, Tmed9, Csrp1, Dhtkd1, Slc2a2, Rbis, Mtarc2, Tsc22d1, Cyp3a18, G6pc1, Tmed2, Plg, Gars1, Guk1,
Copb2, Icam1, Mcee, Rpl6, Mdh2, Exosc4, F5, Rps19, Crem, Slc22a1, Apoa2, Fzd5, Tst, Comt, Phlda3, Rps6, Cd63, Dio1, Vps51, Orm1, Shmt2, Paox, Txndc15, Smad5, LOC685548,
Ibsp, Prdx4, Mtarc1, Cib2, Gchfr, Slc37a4, Arl1, Cyp2a2, Dcxr, Gnmt, Nupr1, Ran, Pdpk1, Suclg1, Gsta2, Psmd3, Fabp1, Prodh2, Tpt1, Znrf1, Ndufa5, Nme2, Kmt2b, Rad23b, Msrb1,
Hao2, Psmb3, Cyp17a1, Atp6v1f, Uqcc2, Dgat2, Rab11a, Rpl23, Capn15, Sdf2l1, Hal, Akr1a1, Sephs1, Atp5mc1, Oaf, G0s2, Tram1, Sccpdh, Ndufb8, Cpa1, Perp, Nubp1, Rpl12, Rida, Hmgb1,
Tmem176a, RGD1561181, Glyr1, Ssr2, Nit2, Eif2s2, Acox2, Myd88, Babam2, Abhd2, Ybx3, Mgmt, Dusp2, Ethe1, Urah, Gamt, Rpl39, Manf, Bri3, Prelid1, Psmb7, Gnpnat1, Slc25a3, Cox7b, Micos10,
Lamp2, A2m, Rrp7a, Khk, LOC100125365, Tln2, Rpl18, Acsl1, Mrpl15, Hspb8, Arf5, Ndufb10, Gck, Serpina11, Rpl32, Lamtor2, Swi5, Clns1a, Dnase1l3, Samm50, Canx, Hp, Ldhal1, Ndufb5, Cyp4f6,
Pgk1, Snrnp25, Sec22b, Slc25a20, Plau, Tuba1b, Raly, Clec4f, Insig2, Katnbl1, Dnaja2, Hspe1, Nr0b2, Stard10, Ctla2a, Apoa1, Rhoa, Atp5mf, Acadl, Cops9, Cebpa, Sigmar1, Rps3a, Serpini2, Tmem205,
Rack1, Fth1, Acadvl, Ugp2, Gclm, Pdk1, Rps11, Rdh7, Hpn, Ndufv2, Hspa8, Rpl35a, Gch1, Rps17, Ftcd, Rnls, Depp1, Mogs, Mxd4, Mpst, Rcl1, Eci3, Lage3, Sdhb, Mrpl53,
Rpsa, Rps15, Mgat4b, Ak2, Plekhb1, Atp5f1d, Arhgap8, Isoc2b, Adi1, Ces1e, Ahcy, Rheb, Anapc11, Ergic1, Chchd3, Camk1, Acads, Selenof, Fbp1, Cycs, Cyp2f4, Lcat, Trir, Atp5pb, Ghdc,
Rarres2, Macroh2a1, Pgap6, Kdelr2, Prdx1, Pemt, Hsd17b2, Bsg, Churc1, Sert1, Ldha, Psma5, Copa, Col18a1, Pop5, Psmd6, Eef2, Gjb1, Mrps23, Gckr, Nnt, Pdcd6ip, Ctsc, Herpud1, Slc66a2,
Stt3b, Hadhb, Vkorc1, Use1, Pabir1, Inhbe, C4bpb, Adtrp, Kcna2, Rps10, Tmem256, Hmga2, Kdelr1, Asic3, Sars1, Abcc2, Psma4, Amacr, Lrp1, Nqo1, Glod5, Sparc, Cela1, Slc22a7, P4hb,
Tmem41a, Olig1, Dohh, Alad, Mgat3, Snrpel1, Nlgn2, Eif4g2, Slc25a25, Mbl1, Mbd3, Mst1, Atp6v0b, Acy1, Tmem223, Mrps5, Slpi, Rpl10, Pklr, Myh9, Abi1, Eif4a1, Sar1b, Gadd45gip1, Araf,
Pdia4, Pdia3, Gclc, Baat, Creg1, Fgb, Dapk1, Decr1, Nfe2l2, Htra1, Pfdn5, Rps20, Slc25a10, Psme2, Crot, Cope, Gls2, RGD1565889, SULT1C1, Prph, Bola1, Timm13, Mpc1, Wfdc2, Tmem14c,
Akr7a3, Bzw1, Cmpk1

Gene set: Troglitazone-1200 mg/kg in Corn Oil-Rat-Liver-5d
